Organism: Homo sapiens
Source: BioGRID ORCS
Library: Avana (CRISPRn, knockout, Cas9)
Format: Pool, negative selection
Genes scored: 17670
Analysis: CERES
Hit criterion: Score.2 (FDR) < 0.05
Study: Meyers RM (2017), PMID 29083409

Hits (2081):
PSMA3, RAN, RPL12, YRDC, RPL23, GINS2, DBR1, CDC23, SARS1, CDK1, UTP4, POLR2L, PSMA1, RPL18, PSMD7, YARS1, SNRPD1, TXNL4A, ATP6V1B2, PSMA6, EIF2S1, CDC123, POLR3A, BUB3, AIRIM,
SAE1, PSMA5, TBC1D3C, KPNB1, PSMB3, SBDS, DDX49, DTYMK, DPAGT1, DHX37, ETF1, MAK16, RACK1, POLR1C, DONSON, SF3B5, VPS25, CDK7, SEC13, PHF5A, WDR82, PPWD1, CCT3, LRR1, SF3B4,
TXN, RNGTT, ALG11, FARSB, RRM2, SMU1, NEDD8, RPL37, GUK1, TRMT112, CHAF1B, OSGEP, VCP, RPS16, ALDOA, NELFB, SNRPF, ATP6V0C, MASTL, NCAPG, DDB1, RCC1, RPL4, RPL11, WEE1,
KIF11, ANKLE2, UTP15, DNAJC17, AURKB, PRELID1, SF3A1, PRPF19, POP5, SS18L2, TIMM10, LUC7L3, ESPL1, RPS11, NIP7, POLR3H, TUBB, NARS1, CDC16, ISCU, PSMD14, SMC2, UBTF, ATP6V0B, SF1,
PWP2, NHLRC2, BIRC5, POLR2I, MMS22L, PSMA2, CDCA8, SNAPC1, ZMAT2, RFC2, TOP2A, PSMA4, WDR18, CDC45, SNRPB, COPA, RNPC3, PSMB5, RPS20, MTBP, RPS13, RRM1, EEF2, TRAPPC3, CCT4,
RBM22, CENPN, TIMELESS, ANAPC11, PSMB4, ECT2, RPL14, TRNT1, NCBP2, QARS1, SNRNP35, SDE2, PUF60, MTOR, TRAPPC1, AARS1, INTS6, RPL10A, RBBP5, XRN2, LTO1, EMC3, DDX54, RPL8, RPL27,
LYRM4, PDCD2, DYNLRB1, PRIM1, SF3B3, RPS9, TARS1, SYS1, SNRPE, RPL7, ATP6V1F, RPS29, RPP40, SNRPD2, RACGAP1, NUF2, YARS2, SNRNP200, POLR3K, NACA, INTS3, SPC24, CENPK, RUVBL2, ANAPC2,
DHDDS, CIAO1, CHEK1, WDR43, SCAP, NUP133, LONP1, RPL9, RSL24D1, DDX56, MED30, PRPF31, FAU, NUDT21, PPP2R1A, PFDN2, CTCF, SNRNP25, CARS1, KARS1, CDC20, PMPCA, SRP54, PAFAH1B1, POLR2J,
CIAO3, LSM2, PHB2, BRF2, MTREX, TTC27, SRSF2, NUP43, GAPDH, RPL5, WDR77, EXOSC8, RRS1, PSMB6, SUPT6H, PRPF8, HSPA9, BUD23, PPP4C, POLR2E, CDC5L, POLR2D, MED11, TINF2, POLD3,
SRSF7, GGPS1, DYNC1H1, MAD2L2, HAUS5, ATP2A2, ARMC7, ATP1A1, COPS6, TOP3A, TAF1C, SRBD1, GINS1, URB1, POLE, CPSF4, CDIPT, RPP21, XPO1, NUP85, TAMM41, EIF1AD, HARS1, PRC1, POLR3B,
PDAP1, DDX55, PSMC3, COPB1, POLR1B, NEDD1, HNRNPK, PLK1, MIS18A, XAB2, RBM8A, TUBGCP2, ECD, CRCP, BUB1B, RPS19, ILF2, MED8, WDR74, IARS2, UFM1, MVK, PSMD4, WDR12, MYC,
ACTL6A, MCM5, CHMP6, NOP16, SNAPC5, HAUS1, PCNA, RABGGTB, NOP56, EIF3A, RUVBL1, NIFK, TBC1D3H, NOC4L, CLNS1A, EIF5, BUD31, TSR1, WDR75, PGS1, RPL19, NCAPD3, COPB2, GPN1, SMC3,
LSM8, WDR55, CDC7, PDRG1, CENPW, SBNO1, WARS1, UBA2, U2AF1, CDK9, COPS5, CFAP298, MARS1, MCM2, GPN2, POLR2B, CDC6, TNPO3, RRP12, RPS15A, EIF3CL, POLR1A, PRMT1, EIF3I, IMP4,
RPLP2, RPS8, PPA1, CENATAC, TRIAP1, RABGGTA, NDC80, SSU72, UTP20, VMA22, GTF2B, RPS24, HNRNPH1, NOP58, GTPBP4, NOP2, CKAP5, RFC3, NSF, NAA15, ORC6, SF3A2, LSM3, UBC, RPL27A,
DHX15, CRNKL1, ALG2, PFN1, MCM7, TAF6, BRIX1, DTL, POLR3F, FBL, TONSL, DNM2, GINS4, SPOUT1, CHMP2A, ALG1, PSMD13, PPP1R8, DDX47, SRSF3, BMS1, RPL32, PFDN6, PELP1, CLTC,
PSMC6, DAD1, ELP3, RAE1, GEMIN5, NOP10, RPL17, NFS1, COPS3, DHPS, POLR2A, XRCC6, CHD4, ARL2, CEBPZ, AFG2B, PSMD3, DUT, SNAPC2, SLC7A6OS, FOXD4, CDT1, MDN1, KRR1, WNK1,
SNW1, SOD1, RSL1D1, IK, YJU2, TANGO6, SAP30BP, NOP9, RPS6, NOL9, ABCF1, RPL24, PPP1R12A, HEATR1, VARS1, INTS11, PRPF6, PSMD6, ANAPC4, GTF2H4, EXOSC10, DDX41, PSMD1, PSMB2, ILF3,
NOL10, PGD, SMN2, CHCHD4, ZPR1, AQR, IMP3, SNRPA1, DDX10, RPL18A, IARS1, USP36, TRRAP, NCAPG2, WDR5, CDC27, INTS9, PES1, ERH, ZMAT5, SFPQ, ARIH1, EXOSC6, THAP1, CPSF1,
ELP1, GSPT1, PSMA7, CNOT3, LSM6, H3C15, NAT10, COPE, PWP1, NAA50, NOB1, CCT2, EIF2B3, RPAP1, EIF2B1, KRI1, PMPCB, CCNA2, COG3, RPP30, SRP14, MNAT1, IPO11, CYCS, EIF3E,
ELP6, SUPV3L1, ATP6V1G1, DYNC1I2, TICRR, EIF3B, PHB1, EP400, RPL7A, SNU13, SNRNP70, PSMD2, SLC39A7, CDK4, CSNK2B, GNL2, POLR2C, SUPT5H, NCAPH2, PSMD11, SRP72, UBE2I, URI1, HNRNPC, SNUPN,
POLE2, GTF3A, IPO13, RPL38, TAF7, NUTF2, ZNF830, FCF1, WDR7, SNRPD3, NUP93, ELP5, PAK1IP1, SCFD1, RPA1, MRPL57, DDX24, LETM1, PSMC5, ABCE1, POLR1F, POLD1, CAPZB, RPL35, KIF23,
GEMIN6, RPS23, MRPL21, ACTR6, UBL5, PRMT5, EXOSC2, KIN, PMF1, SUPT16H, PFDN1, METTL16, GTF3C6, GTF2A2, EIF4A3, PCID2, EIF2B2, PCBP1, SAP18, RFC5, PGAM1, UBE2N, RPF2, SPC25, MIS18BP1,
RPS17, NAE1, TUT1, DHX8, SEC61A1, PABPC1, PCBP2, MCM4, MED9, EXOSC5, PELO, RPA3, POLR2K, TBCB, U2AF2, NCBP1, TAF5, RPL3, MYH9, AFG2A, HYOU1, SLU7, CDC42, NPLOC4, CSE1L,
PKM, MRPS23, NOP14, CLP1, TBCA, HSPE1, PSMB7, KIF18A, USP5, RPS28, DMAP1, TRAPPC4, TMA16, NLE1, EBNA1BP2, ELAC2, PDCD11, OIP5, NSMCE3, PRELID3B, RBM25, PPP1R2, CHMP5, TCP1, NUP62,
MED6, RBBP8, EPRS1, ZCRB1, YKT6, UBR4, GPN3, ATP6V1A, ELOB, DCTN2, SKP1, PRKRA, RPLP0, CSTF1, RBM48, SRSF1, NOC3L, PSMG4, MED4, RPL37A, CTDP1, RIOK1, INTS4, ACTR2, DDX51,
MTPAP, RPL23A, SYF2, TOMM22, RTCB, HSPA5, WBP11, RPP14, SF3A3, PNPT1, RPS27A, NELFA, FARSA, RAD51D, NUP205, CINP, PPP6C, MED1, TARDBP, RPS25, HYPK, TRAPPC11, BRD4, GRPEL1, TBCD,
MRPS11, ELL, SYMPK, NMD3, RAD51C, DNAAF10, DDOST, RPL36, SRSF11, LSM7, MPHOSPH10, UTP3, INTS7, MVD, RANGAP1, KIF14, PRPF38A, CPSF3, SEH1L, NRDE2, UBIAD1, RMP64, PLK4, CIAO2B, RPTOR,
NUS1, PTPA, ERCC2, KANSL3, RPS15, ZNHIT2, NSA2, EFL1, AP2M1, NVL, NDOR1, MARS2, SCD, PAM16, EXOSC7, CCNK, WDR3, BRF1, RFT1, EIF3D, DR1, PKMYT1, DIS3, DCTN6, VMP1,
RPL31, THOC7, AP2S1, RPN1, DPH3, RPA2, SNAPC3, EIF5A, AURKA, TUBGCP4, RPL13, CDK11A, PSMC1, AK6, IPO7, TBCC, RPL26, EMC7, SNRPG, ISY1, TSEN2, RBM14, CHERP, UBE2M, TBL3,
HARS2, AHCTF1, EXOSC4, GARS1, TTC4, CEP131, METTL1, TMED7, CPSF2, HINFP, RPS3, RPF1, FEN1, EMC1, TOMM20, DCTN5, METTL14, PPP1R11, COP1, RAD51, VMA12, MRPS21, RARS2, RBM19, RPS14,
DDX18, PRPF38B, FBXO5, TXNL4B, TOMM40, VIRMA, LTV1, ALG14, RAD21, GMPPB, JAZF1, HMGCS1, INCENP, LSM4, BORA, FNTB, SLC35B1, MSTO1, EIF4E, CWC22, MRTO4, HSPD1, NFYC, UBA3, PPAN,
SNRNP27, GLRX5, SHQ1, EEF1G, BANF1, DNM1L, CHORDC1, TARS2, CDAN1, NAPA, PYROXD1, ESS2, KTI12, RPE, COPS4, HDAC3, EXOSC1, CCNH, TUBGCP5, CYB5B, RBM28, SMC6, TSEN54, SART3, BYSL,
MRPS6, FMC1-LUC7L2, KAT8, NDUFS5, FDXR, ZC3H18, VPS28, SFSWAP, EFTUD2, CEP43, POLR2G, SPCS2, WDHD1, MED17, CDC73, ACLY, PREB, FARS2, CCDC86, UFD1, MAD2L1, DHX33, UBE2D3, RRN3, SF3B2,
SOX10, TELO2, DDX59, PABPN1, TRPM7, UROD, HNRNPL, NAA20, SENP6, RPS3A, MMS19, MCM6, MRPL38, CHMP4B, RPS12, SLC25A3, TPI1, SRCAP, SRP68, MRPL12, SACM1L, ELP2, SRFBP1, TSPYL5, MRPL39,
YEATS4, GBF1, EARS2, CUL1, THOC1, GRWD1, HSCB, TTK, LARS2, POLR2F, SPCS3, NDUFA8, SPRTN, METTL3, SNIP1, ADAT2, TPR, CCND1, NUP160, MRPS12, SRSF10, ALG1L1P, POLR3C, RRP1, RPS18,
EIF6, HAUS3, FERMT2, ACTR8, ORC5, CCAR1, SKA3, HAUS4, EMC4, GINS3, NSMCE1, RPL34, TRAIP, DNAJA3, TPT1, RPS5, THG1L, ATP6V1D, POLD2, MRPL10, QRSL1, DDX23, INTS1, PSMG3, UQCRC2,
CMPK1, GFM1, RPAP2, RNMT, MAT2A, E4F1, RPAIN, TERF2, COX7C, LSM5, BDP1, NUP107, COPZ1, MRPS16, PPIL4, SMNDC1, PPARGC1B, PSMC2, CHMP3, SNF8, UTP23, SF3B1, SON, FIP1L1, SMG5,
ENO1, ESF1, WTAP, TWNK, CMTR1, NUP98, TUBGCP3, PRPF40A, PNKP, RBBP4, INTS5, XRCC5, EIF3G, ZNF207, HJURP, ADSL, CIT, RPL6, MRPL18, SSRP1, DET1, SEPHS2, SGO1, MRPL33, ANAPC5,
URM1, PAF1, TFRC, IPO9, UTP18, EIF2B4, BCLAF1, CIAPIN1, CCT5, AHCY, DICER1, AARS2, RTRAF, MRPL53, NAA25, BOP1, NHP2, SPDL1, RRP15, POLR1H, KCMF1, PPP1R7, GOSR2, PHAX, TMED2,
PCF11, CENPH, METAP2, ARCN1, DOHH, TUBA1B, HNRNPM, ACTB, COASY, KRABD5, TAF1B, PPP1R10, CNIH4, XPO5, SMG1, CCT6A, MRPL55, BRAF, MRPS14, MRPL15, LARS1, DDX21, PTPMT1, KIFBP, NRBP1,
TSG101, URB2, ZNF574, ZBTB11, UFL1, AFG3L2, SRRM1, CCDC174, BANP, KDM2A, PRPF3, PAXBP1, UQCRH, ATP6V1E1, ZWINT, PMVK, ANAPC1, RBM17, POP1, NUBP2, MRPL43, GNL3, AAMP, TEX10, SRP9,
OSTC, MBTPS1, MRPL49, EIF2B5, CENPT, LSG1, PLRG1, GPS1, NCAPH, MRPL16, UPF1, GET1, ATP5F1E, PLA2G10, FAM86B1, SNRPC, UPF2, UTP11, SEC61G, POLR1E, STX18, CTU2, PTCD3, NUBP1, KIF20A,
TPX2, SDHC, EEF1B2, SNAPC4, CENPA, AKIRIN2, CYC1, DOLK, DNLZ, EIF3M, USPL1, HMGN2, TAF8, MED18, MFAP1, TIMM44, TAF2, TUBA1C, METAP1, SEM1, AATF, GGTLC2, LSM11, DARS1, MRPS5,
MCM3AP, TTC1, SREBF1, CCT8, ARPC4, DNAJC8, IRS2, DDX42, CDC37, KAT5, ATP5ME, CDC40, IFITM3, NUP214, CUL2, GTF2E2, PRRC2A, COX17, H2AZ1, EWSR1, SRSF6, CACTIN, COPS8, NRF1, MED22,
XRCC3, RPL15, VARS2, HMGCR, HAMP, ZNG1B, CRLS1, ISCA2, ZC3H8, SRP19, EIF4G1, RPS2, SMARCE1, SASS6, KRTAP5-7, GTF3C5, NOL6, ATP5F1B, SETD1A, NOP53, PRORP, NDUFB9, TP53RK, H2BC11, FAF2,
POLR2H, ST20-MTHFS, LRPPRC, CHAF1A, AGAP5, PGM3, MED28, PSMC4, PSMD12, TPRKB, HNRNPU, EIF4A1, TTI1, FTSJ3, MFN2, RPL41, RIOK2, TRMT5, EIF4G2, NUP35, ISG20L2, SART1, WDR70, CDK2, NDUFS1,
MED24, GPHRA, NUCLEOLIN, NXF1, TBCE, FXN, RARS1, YJU2B, POTEG, YY1, VRK1, BRCA1, RRP7A, SMARCB1, CSTF3, RPLP1, NELFCD, COG2, MRPS35, XRCC2, SUGP1, UQCRFS1, ACTR10, PPIL2, RNPS1,
SDHAF2, H2AC13, ZEB2, TIMM9, MCM3, COQ4, SMG6, COX5A, KNL1, BAP1, RGPD6, RBMXL1, RPL28, MRPS7, TRAPPC8, MRPL4, SMC4, PRPF4, DAP3, MICOS10, SLC3A2, NSMCE2, GTF3C2, DCTN3, TAF10,
ZNF317, VPS13D, GFER, MIS12, RPS7, NUP153, POLR3E, UTP25, MEPCE, YBX1, PFDN5, TSEN34, TCOF1, ATP5F1D, TTF2, RPAP3, GET3, SLC7A5, ATR, AQP7, EEF1A1, CHCHD1, NFYB, POLA2, PDCD6,
KRTAP4-2, ROMO1, EIF5B, BPTF, TFB2M, GMPS, RPL7L1, COA7, FAM25G, UBA5, TICAM2, ORC1, TRAPPC5, MCMBP, SARS2, 729574, CEP55, POLR3D, TTI2, TRMT61A, PET117, SOX9, HSPE1-MOB4, OR4F4, PTK2,
NCAPD2, MAGOH, BTF3, PDCD6IP, GTF2H1, OTOP1, NOL7, EXOSC3, MRPS34, SUPT4H1, GTF2E1, VPS51, ZNF407, NOL11, SLC39A10, DDX11, SMC5, MED26, ANAPC15, SNAP23, NOPCHAP1, YAE1, PPIE, BNIP1, ACIN1,
ARF4, GEMIN7, C9orf78, MRPL28, MRPS25, GFPT1, NUP54, DENR, RBAK-RBAKDN, ELAVL1, SF3B6, NOL12, MZT1, GOLGA6A, BARD1, DHX16, DHX9, WDR24, THOC5, COG7, PYM1, VHL, GTF2H3, UFSP2, PSMB1,
NOLC1, SIN3A, C19orf53, ATP6V1C1, MRPL22, SURF6, MRPL14, SNRNP48, ZSCAN20, ZNHIT3, LSM10, TLN1, TADA3, PNO1, MRPL41, SPRING1, PPRC1, CAP1, PPY, SDAD1, RBM39, H2BC13, RAD17, ODR4, MRPS24,
TMEM258, MKRN1, DDX20, USP14, FASN, KANSL2, NSL1, RTF2, NOL8, EIF3F, DDX27, U2SURP, ZMYND8, USP7, ETFB, MRGBP, SEC61B, HSPA14, DDX52, RANBP2, TEN1, TUBG1, TOPBP1, EMC2, EIF1,
MRPL45, UBA52, KDM8, POU5F1B, STX5, ALYREF, UQCRC1, ING3, DBF4, SDHD, COG1, RAD9A, ERCC3, MRPL2, GTF3C4, MED21, CEP192, POLG2, NUP58, METTL17, ATL2, RFC4, DDX5, ESPN, NDUFA11,
ANLN, GJA3, BUB1, RBM42, RTF1, GTF2F2, POP4, ORC4, ZCCHC9, SGF29, FAM133B, PPP1CB, INTS14, TNNT2, HAUS6, PRAMEF6, NAF1, AGAP6, MED7, NUDC, CFDP1, MED19, H2BC14, TMEM82, REV3L,
NOTCH2NLA, ANKRD20A2P, ARPC3, NPM1, NOM1, DDX46, DNAJC9, ARGLU1, GTF2A1, RPN2, MRPL17, RCOR1, ZNF254, AHCYL1, GEMIN4, TFAM, COG4, NDUFB3, NDUFA2, DPPA5, LCE1C, SPATA31A6, ZNF236, WDR33, ANAPC13,
CWF19L2, IFITM2, LRRC37A3, UQCRB, CPNE7, UBE2L3, DHFR, HMGB1, MRPL27, PPA2, ANKS6, GNB1L, ICE1, EIF4B, NDUFB6, TERF1, DIMT1, MRPS27, ATP5F1C, CTNNBL1, NBPF3, CCDC59, GALP, ZNF559, STRN,
SRF, TAF1D, ATP6V0D1, NDUFA6, KIF18B, PPP2R3C, OR5K2, DPH6, ATP5MF, NDUFAF8, GTF2H2C, ATRIP, LENG8, COQ7, TAF1A, MIPEP, ATP5F1A, C1D, YEATS2, RBBP6, MTG2, TIMM13, MRPS9, HOXD13, RMI1,
HEMK2, RNF20, BCAS2, RNF8, ARFRP1, FRG2, HSP90B1, NDUFAB1, UNC50, MOCS3, MAP2K1, PIK3C3, MYO1H, TFIP11, NUP155, SPDYE1, MRPL13, MED20, CHMP7, INTS2, INS, ORC3, ZNHIT6, NUDCD3, TRNP1,
THAP11, CTR9, TRA2B, RPL17-C18orf32, LSM12, WDR46, ZBTB35, RPL36AL, INTS8, MYBBP1A, ACSL3, TIMM23, SETD2, CPSF6, MRPS18B, SNRNP40, PRDM10, NCKAP1, MRPS2, ZNF676, SET, DPY30, NDC1, NDUFB10, MRPL44,
COPS2, PSMD8, NAA35, RPS21, RPIA, C1QTNF4, ANAPC10, NUP88, GCN1, TUBA1A, MYBL2, CENPL, CRKL, BRCA2, GMNN, MAU2, SEC16A, THOC3, ATP10B, MRPL36, RPSA, OST4, CXXC1, THOC6, MST1,
NDUFB4, RPL35A, MRPL35, MRPS10, EXOC5, NOC2L, INO80B, MRPS28, COX11, MRE11, MRPL54, GLMN, LRRC37B, COX5B, MYADM, PARS2, CEP85, MRPL9, HECTD1, PTCD1, KLC2, API5, SREK1, TIPIN, TUBB8,
DNAJC21, GLE1, MRPL37, ZNF492, POLR1G, DRAP1, FASTKD5, MRPL32, MAFF, SSBP1, GRSF1, ZNF511, PDPK1, NDUFA9, UQCRQ, TOP1, DNTTIP2, KHSRP, GOLGA6L10, JHY, SLC4A7, UTP6, DDX1, EIF2S2, KATNB1,
ERAL1, NDUFS2, MRPL23, WDR25, COX15, GPATCH1, SRRT, H3-3A, COXFA4, ZBTB7A, SDHA, NELFE, DNAJC11, H2BC6, RPP38, FSAF1, POT1, TFB1M, LINC03124, ZNF816-ZNF321P, DSN1, ZW10, FURIN, NPIPA1, AURKAIP1,
TSFM, RSRC2, COG5, NSUN4, SOCS3, NSMCE4A, DSCR4, DCTN4, CNN2, TFAP2C, KCTD10, RPL30, SDHB, GOLT1B, YTHDC1, TBC1D3B, TGS1, MRPL40, POGZ, SUGT1, COX6C, NAGLU, RCL1, USP39, POLRMT,
COQ2, MRGPRG, VEZT, PRDX2, NDUFA10, HEATR3, GTF3C1, ATP5PB, ZNF335, NFATC2IP, PI4KA, OR1J1, SLC7A1, PTPN23, PHF12, MRPL20, LSP1, SETD1B, ADNP, UBE2G2, KANSL1, NDUFA5, FNBP4, PNN, MRPL19,
PSD4, BRD2, HS6ST1, THAP12, PTBP1, RPUSD4, LRRC15, NUCB1, NDUFB8, IFT70A, NEMF, ACTR1B, RCC1L, PRAMEF17, PPP6R3, TM7SF2, CYB5R4, HIRA, WDTC1, NDUFS8, NUP50, PDE4DIP, SOD2, RPUSD3, RICTOR,
CTC1, RTTN, EIF3H, NAPG, CHMP1A, RPL13A, MRPS26, TUBGCP6, EIF5AL1, ZNG1C, RNF40, MTRNR2L8, H2AC20, CCT7, ZMPSTE24, CTAGE9, PTTG1, NDUFAF3, USP10, ELOA3BP, GPATCH4, NDUFB2, ADAT3, PI4KB, EXOSC9,
CLSPN, H2BC4, IGF1R, RINT1, GSDMA, NUDT4, IPPK, DDA1, REXO2, STIL, SLBP, USP8, MEAF6, MED29, RUMY2, WDR4, OR7A17, HSF1, BRD8, PPP2CA, MECR, AMD1, UBAP1, PPIA, CAMLG,
NPB, SKIC8, TOR2A, NPHS1, GRB2, KLF7, EPN3, COG6, PSTK, FOXL2, CADM4, TSC22D2, TIMCC, MAPRE1, AASDHPPT, CBX1, CCNB1, SUMO2, SEPSECS, RAC1, ELOC, EXOC3, GTF3C3, NDUFS3, NMT1,
NPEPPS, CENPC, ZNF284, RNF4, WDR83, ARF6, CHGA, CRIPTO, DDI2, EIF3J, CSNK1A1, SDC1, H3C11, LIN52, POP7, BTBD9, GPX4, WDR1, KLHL11, IFNLR1, MED23, DCTN1, KRTAP10-9, MED10, PDCD5,
OR2T3, DDN, BCAR1, KPNA2, SLX9, COPG1, NDUFC2, E2F6, DDX6, MRPL58, SLC35G6, GTF2H2, WBP1L, SPSB1, MCRS1, SMARCA5, KCNC3, MRPL3, HSD17B12, EEFSEC, TACC3, HLA-C, RHEB, SUCO, TEDC1,
H3C13, GOLGA6L1, OXSM, PSME1, HMGA1, PLEKHN1, GAR1, TIPRL, RAC3, BCL9, TGFB1I1, COA6, BUD13, KRTAP19-3, LENG1, TPP2, KMT5A, SKP2, GSTT2B, ZNF629, OXA1L, CCNC, NBEAL1, SLC7A8, TSLIG1,
MRPL24, CFL1, DLG1, OR1J4, SPDYE2, CWC25, ACTR3, PEX10, MRPL34, LPA, NAA30, EXOC7, RPS27, OR2M3, OR6F1, SCAF4, ZC3H13, FAM32A, MPP3, KPNA6, KRTAP9-4, USP37, LURAP1L, OR4S1, CDCA5,
GYS1, TMED8, PA2G4, CYS1, SPRR2G, EEF2KMT, BOLA2, CTBP2, MICALL1, DDX19B, ATP1B3, HS6ST3, EEF1E1, CCDC137, H2AX, RNF14, MRPS31, TRUB2, EGLN2, ZC3H10, KAT7, NBPF15, MPHOSPH6, ERVW-1, ZNHIT1,
UFC1, OGDH, TMEM127, TIAL1, MRPL30, PPP2R2A, PPM1E, NFKBIE, EMC6, HSD17B4, FLYWCH1, MED27, PNISR, PPP1CA, BRPF1, BHLHA15, WSCD2, MRPS30, SLC25A10, CEP68, BCL2L1, TMSB10, ZNF24, CACNB3, PSG8,
CLCC1, GTSE1, OR11H1, MTRNR2L1, CHTF8, PRKRIP1, ZNF468, EPOP, GEMIN2, MTG1, USF2, VPS37C, INTS15, MRPL46, DDRGK1, SAMM50, SUDS3, NPIPB6, ABHD11, NDUFS7, ATP5PO, CUL3, CS, OR4F21, TADA1,
RNF223, DSTYK, PPP1R15B, MAP2K7, CYP4F11, ZFP69B, PCYT1A, SLC25A19, COIL, TRIT1, RHPN1, FBXW11, NUMA1, COX18, RBIS, NGLY1, TADA2A, RPS10, FAM161B, POMP, POLG, ZNF692, MRPL50, ARHGEF5, WDR73,
LCMT1, GOLGA8K, DCAF15, ACTR1A, SSBP3, STK40, NDUFA3, ZNF382, CCDC9, RARRES2, DMRTA2, STT3A, C19orf25, CENPS, SUCLG1, MIOS, COX4I1, USP17L5, MRPS22, OR1E2, RPRD2, NBPF11, ARID3A, TBP, MAPKAP1,
ATG4B, PDZK1IP1, TIMM29, DPH1, DCLRE1B, CDC26, FGF10, CA5A, TFDP1, UBQLN4, EXOC4, GIGYF1, NASP, NDUFB5, BET1, PPIH, ERCC4, KLHDC8A, CFD, OLFML3, HAUS8, GNPNAT1, COX6B1, DHX36, CPOX,
TIMM22, BCCIP, SEC62, NKAPD1, PTP4A2, INO80, UQCR10, CCDC78, MTERF4, MRPL47, ITGB7, FDPS, SEMA3F, TXNRD1, BRAT1, TUBE1, TRMT6, ZNF169, PIGH, ZNF217, KIF2A, CCDC6, IBA57, NDUFB7, NDUFV2,
TUBA3D, COX19, SRPRB, SLC25A26, ATP5MG, NAA40, LCE3C, SINHCAF, RNF168, CWC27, OPA1, OR6C6, MINDY2, CXCL14, BCS1L, UBXN4, COA3, KBTBD4, GATC, XRCC4, PDCD7, RFFL, AAAS, DPH5, PPP4R2,
STON1-GTF2A1L, CYP2A13, SRPRA, DPPA3, MAPK1, MRPS18A

Screen: Cell-essential genes in MDA-MB-435S
To identify gene hits at an FDR < 0.05, ORCS estimated FDRs for the CERES Avana dataset using customized gold-standard positive and negative sets of genes. The custom positive set included genes essential in at least 90% of cell lines in both the CERES Avana dataset (PMID:29083409) and the 10 lines included in Bertomeu et al. (PMID:29038160). The custom negative set included genes essential in zero cell lines from one of the two datasets and in <=10% of the other dataset.
Cells: MDA-MB-435S (MDA-MB-435 cell)
Setup: Timecourse, 21 Days
Phenotype: cell proliferation
